HIF3A (DataSet_03_121)
Homo sapiens, KnockTF

Method: differential expression after knockdown or knockout of a transcription factor or cofactor; direction is not given

Most changed genes, in the source's order (500):
EIF4EBP2, FMO1, NMB, TREML4, PGAM2, CDH10, TXNIP, TESC, TRIM48, ASB9, FGG, STEAP2, ARRDC4, AKR1D1, MND1, SLC7A11, SPATA7, CDC42SE2, SULT2A1, SF3B5, TMEM167A, RPL27A, ARG1, H2BC21, KRT14,
H2BC10, C4orf46, HAS2, GET1, ANKRD46, PANK1, WSB2, PSMB6, IGLL3P, CPOX, ANGPTL3, SLC40A1, RFWD3, ZNF782, DCP2, HAS3, PTX3, LDHB, EIF3I, FOLH1, HS3ST3A1, LYRM7, RAB33B, ATAD3C, RBM24,
HECA, DUSP5, FGB, PSCA, PIP4K2A, NTF4, PXN, H2AC6, NCALD, ARAP2, TSPAN7, FMO5, ALG5, CIDEB, SLC26A3, QNG1, SERPINA12, LEAP2, RPIA, RXRB, CD58, LILRB1, RNASE4, AKR1B1, SLC30A10,
RRM2, KLHL32, C4BPB, PEG10, H2BC4, UROS, DAND5, ARL6IP5, UGT2A3, FUNDC1, PLLP, S100P, SOCS2, ZNF385B, AFM, NEB, SERPINA7, CHRNA5, SPTLC3, KIF15, ALDH8A1, SLC2A10, DTX4, EXTL1, NRAS,
NECAP1, PAEP, BLCAP, UQCR10, GPR137B, PKHD1L1, ACADSB, MPI, NCF2, PCDHB15, SGK1, ACSL5, LENG8, SPOPL, SPRR1B, CTSO, MYO6, PLPPR1, ZCCHC24, CDK1, CORO1A, RAB42, FANCC, H2BC13, AKAP12,
ELOVL2, ADAMTS6, B4GALT4, ASIP, PRR15L, CALD1, IZUMO2, GAL, CXCR4, FMNL3, TMC8, NOX4, SLC6A14, GUCY1B2, DHRS11, HOXA5, NYNRIN, SLC25A41, TTR, LRRC37A3, HLA-E, CHRNA10, BLM, CKB, PSMD5,
MAGED1, NHLRC3, CSAD, FOXQ1, LECT2, ZNF44, LRP8, PLXNC1, NIPA1, LCLAT1, THBS4, ERP27, HPD, C3orf49, HAND2, ALDH3A2, CPT1A, SLC22A24, MZT1, THTPA, PSIP1, C6orf62, NAF1, ADH4, GPN3,
RASGRF2, NR4A2, FGA, TET1, H4C2, CDC25A, MSRB3, H2BC5, OR8D2, MT1X, GOLM1, FANCI, SLC6A6, SPINK1, KIF2C, ADH6, CBFB, EBF4, MAFF, MACROH2A1, ATXN1, LIN54, APRG1, NEUROG3, CDC45,
USP45, PAQR9, CLDN12, FBXO21, GAL3ST1, INHBB, SCGB1D2, PAX6, GIPC1, TRIM61, SLC38A4, S100A6, GXYLT1, CALML4, DNA2, ABCD2, LOC286238, STRN3, IL9, IL12A, SLC17A1, LINGO1, GRINA, GTF2E2, LARP6,
PLA2G7, B3GALT2, LINC02915, TLR1, UGT2B15, SELENBP1, AQP3, OR8G1, PDIK1L, MATCAP2, KIFBP, DIO1, KDM5D, LRRC8B, KRT3, IER5L, ZNF770, H4C1, SERPINA6, HBEGF, SYPL2, PNRC2, EPOP, ANOS1, TNFRSF17,
CECR7, GALT, ANXA6, MX1, TINAGL1, PHLDB2, LYZ, SLC38A6, COTL1, DISC1, ISL1, PTPRZ1, H2AC17, DNAJC8, MAVS, SRD5A1, CDKN1A, TREH, CYP2C8, GZMA, MTM1, ST3GAL5, RABGGTB, WASF3, AP2B1,
E2F5, SKA1, GAS2, MKX, SLC27A6, LTB4R2, CXCL16, PCTP, NETO2, CYB5R3, PCSK5, ADAMDEC1, KHK, SLC4A4, LGALS4, PTGS2, HDAC3, TPRA1, NPNT, SNORA64, MFNG, TUG1, HES4, TLN1, SNX25,
MASTL, PREB, KIF5C, TOR3A, TAF13, VRK1, VSTM2L, SLC2A2, COLQ, TMEM213, ABCB10, ESPN, MYL9, NEK7, ENO3, DKK4, SLC6A16, MED4, SHROOM2, RPRD1B, NTN4, RNF4, USP46, KRIT1, TMEM88,
REEP6, ALPP, TMEM52, ZNF780A, SH2D5, MAZ, ZNF69, FAM47A, SPSB2, FAAH, CNPY4, PCDHB16, SPINK13, ZBED8L, NPHP1, PROX1, MMP26, RDH16, LAMP3, LAIR2, TRMT112, LDLRAD3, TBC1D10C, TBC1D8B, H2BC7,
FNDC1, RASGRP1, TTC7B, ZNF467, HEY1, RGS22, PDIA5, GJB2, SYDE1, SEC23A, CPS1, DPPA2, ADRA2C, JUP, LHCGR, NCAPG, ITSN1, TAGLN, EPS8L1, FAM185A, C6orf120, DOCK4, GPR83, ZNF132, GPRC5A,
LANCL1, HSD17B3, FEM1C, NOP14, MCM9, RRN3P3, TM9SF1, FAM168A, H1-2, HSF1, KCNK15, DSCR8, MRFAP1L1, EPHX1, MIR17HG, ANKFY1, CLMN, FZD7, GCNT2, SULT1E1, KASH5, EFR3A, LNPEP, TSPAN31, ACOT12,
DNASE1L2, SLC5A9, EPHB6, ZNF621, FAM3B, ARHGAP42, LRP10, LCN1, CORO2B, LGALS13, COX8C, IFNA5, TRPV5, APBB3, SYCP2, FSHB, H2AC8, MCM10, SDC4, E2F8, OR2B2, SLC39A1, PPP1R16A, DMXL1, GLYCTK,
NXNL2, KANK4, FAM13C, SERINC5, IL12RB2, PSPH, KRTAP4-1, HSPB3, PPP1R13L, POLR1G, PIK3AP1, LTA4H, NEURL1B, NCAPG2, TMEM45A, SYNC, PSMG4, TTPAL, PHAF1, BHLHA15, MUC20, SYCP2L, KRT6C, KCNJ8, OAS2,
GLTP, PRRG2, CRELD1, KLHL15, LRP11, IP6K1, FOS, WDR72, SNX5, HLA-B, ZKSCAN4, FMO6P, LOC728392, IGSF21, ARHGAP19, ZNF486, DLGAP5, SMARCD1, CADPS2, TUBB3, ARL4D, NFYB, SNORD8, APOC3, ARG2,
TRIAP1, DNAJC25, ZP4, C6, NT5C1A, CEBPA, YIF1A, MAP3K8, CLDN23, CD33, FBXO6, OR5L2, EID3, C1orf94, LRRC17, FBXL7, OTUD3, LAP3, HAUS4, WRAP53, EPX, ROBO2, EPHA2, ERCC1, ST6GAL1
